Gene set: GLS
Organism: Homo sapiens
Source: Harmonizome dataset CM4AI KOLF21J CRISPRi Gene Perturbation Atlas
Set type: gene perturbation
Association: gene-gene perturbation associations by differential expression of gene A following perturbation of gene B
Measurement: gene expression by RNA-seq
glutaminase. This gene encodes the K-type mitochondrial glutaminase. The encoded protein is an phosphate-activated amidohydrolase that catalyzes the hydrolysis of glutamine to glutamate and ammonia. This protein is primarily expressed in the brain and kidney plays an essential role in generating energy for metabolism, synthesizing the brain neurotransmitter glutamate and maintaining acid-base balance in the kidney. Alternate splicing results in multiple transcript variants. [provided by RefSeq, Jan 2012] (NCBI Entrez Gene Database, 2744)

Increased expression (266):
LY86, SOST, EBI3, CD8A, FETUB, GJB1, POU2F3, TTC9B, CCDC27, HSD17B1, TM4SF1, RERGL, BTC, MST1, IGFL3, AKAP14, PRSS51, TMPRSS11D, GABRA1, GFI1, IQCN, CFAP54, NYX, H2BC10, SHOX2,
AOC2, IL22RA1, PTGER1, TMEM176A, SLC46A2, CXCL2, SCN2B, TTLL8, HPCAL4, ACVRL1, SOX1, ALB, NAPSA, LRRD1, PARP3, CHRND, CX3CR1, AKR7L, CELA1, TSGA13, PDYN, CCL5, TRIM72, PECAM1, OLIG3,
BATF, ASB12, SLC23A3, TAL2, ADTRP, RRAD, CCNB3, PCDHB6, UBE2U, PLCH2, WNT3A, RFPL3, HES3, HORMAD2, NCF1, TNFSF13, KRABD1, MCHR1, TAS2R60, PLN, SRGN, FMOD, PDF, BDKRB1, SRPK3,
OR51M1, UGT2B4, CD70, HTR3C, ELFN2, ANGPTL8, COXFA4L2, ERLN, LINC02268, LOC124903372, H2BC12L, LHFPL7, DEFB131B, CPLANE2, RTL5, TARS3, EOLA1, CCN6, GATA4, MS4A5, GHSR, CLDN9, PTPRC, GGT6, MTNR1B,
KLHL33, SECTM1, PVRIG, LBHD1, ACR, WEE2, FAM32A, CALCA, CD79A, MROH5, LRRN4CL, FAM131C, KIAA0586, TACR2, C1QTNF2, SH3TC2, TLR7, TLR2, IL6, PDZK1IP1, SIM2, XPNPEP2, PRRX1, CERKL, THTPA,
CRYBB2, KRT222, CPSF4L, WFDC6, SLC6A17, TRADD, SERINC4, SPATA3, CSTA, RNF112, MRGPRE, C9orf50, OR52L1, HSPB9, CYBB, GBA3, DCAF12L2, NGB, PALM3, NLRP14, DNAJB13, CLEC4C, IL36R, FOXE1, TRIM7,
TSPAN16, SERPINB3, SERPINB8, PLA2G2C, OPTC, KCNA2, CCNA1, NPY2R, ZNF835, SYNGR4, SIGLEC11, PPID, SHISA8, LRRC36, VWA3A, CER1, SLC22A24, COPS3, UTS2B, BSPH1, THEMIS2, PTHLH, GOLGA8Q, A1CF, CD34,
UGT1A8, KIF19, RAB7B, IL33, TMEM215, MMP10, PPP1R3A, FRMPD1, TMPRSS15, CD22, HRG, PRSS21, OXT, MMP28, MPL, PTGS1, MYO1A, CHRNB4, MPP4, SLC10A5, ERAP2, BTBD16, SLC51B, RGR, MAN2B1,
PATE2, PIK3R6, PTCRA, POTEI, NPAS4, QRICH1, TPR, INKA1, KLHL31, GSTM2, CWC22, APPBP2, BAP1, CTSK, PSMG3, AK9, ZBTB48, MISP3, STAT5A, KLHL14, RPP38, PCDHGB4, LAMTOR3, CARMIL1, SAFB2,
GPR19, TMEM198, LRP1, MAP4K5, RTN3, CTNNA2, URI1, CEP15, CHRM3, H2AC4, DOLPP1, YLPM1, PCDH15, BUD31, FYN, FICD, POLD2, FAM204A, ARFGAP2, MED13, ACOT2, CUTC, CARD11, NRTN, RGP1,
LAD1, PCBD1, MYT1L, XPNPEP3, PCBP1, TOE1, ELAVL1, PLEKHG6, KIAA0408, EDNRB, REXO5, RMI1, PDZD2, KPNA5, RPL4, SMNDC1

Decreased expression (125):
- MEX3B (mex-3 RNA binding family member B)
- KCNE3 (potassium voltage-gated channel subfamily E regulatory subunit 3)
- ZKSCAN4 (zinc finger with KRAB and SCAN domains 4)
- CTBP2 (C-terminal binding protein 2)
- APBB3 (amyloid beta precursor protein binding family B member 3)
- POU6F1 (POU class 6 homeobox 1)
- ACTR1A (actin related protein 1A)
- HAUS2 (HAUS augmin like complex subunit 2)
- PLP2 (proteolipid protein 2)
- BLOC1S3 (biogenesis of lysosomal organelles complex 1 subunit 3)
- SET (SET nuclear proto-oncogene)
- CMTM8 (CKLF like MARVEL transmembrane domain containing 8)
- ARHGEF37 (Rho guanine nucleotide exchange factor 37)
- UGDH (UDP-glucose 6-dehydrogenase)
- SKIL (SKI like proto-oncogene)
- CDHR2 (cadherin related family member 2)
- CDH6 (cadherin 6)
- GRHL1 (grainyhead like transcription factor 1)
- SGMS2 (sphingomyelin synthase 2)
- CD38 (CD38 molecule)
- PPP1R36 (protein phosphatase 1 regulatory subunit 36)
- ATG4A (autophagy related 4A cysteine peptidase)
- TNMD (tenomodulin)
- PAX3 (paired box 3)
- BNC1 (basonuclin zinc finger protein 1)
- PNMA8B (PNMA family member 8B)
- CCN3 (cellular communication network factor 3)
- RUMY1 (regulator of UNG2 and MKLN1 interacting yippee protein 1)
- ZFP57 (ZFP57 zinc finger protein)
- VCX (variable charge X-linked)
- SYCE3 (synaptonemal complex central element protein 3)
- SPRR2F (small proline rich protein 2F)
- TNFRSF13C (TNF receptor superfamily member 13C)
- ZNF491 (zinc finger protein 491)
- NIPSNAP3B (nipsnap homolog 3B)
- BACE2 (beta-secretase 2)
- LMNTD2 (lamin tail domain containing 2)
- PRRT4 (proline rich transmembrane protein 4)
- GABRA4 (gamma-aminobutyric acid type A receptor subunit alpha4)
- ZFP3 (ZFP3 zinc finger protein)
- PROZ (protein Z, vitamin K dependent plasma glycoprotein)
- F7 (coagulation factor VII)
- LCN10 (lipocalin 10)
- RGPD6 (RANBP2 like and GRIP domain containing 6)
- PARP15 (poly(ADP-ribose) polymerase family member 15)
- LCP1 (lymphocyte cytosolic protein 1)
- CST6 (cystatin E/M)
- NIM1K (NIM1 serine/threonine protein kinase)
- CDK20 (cyclin dependent kinase 20)
- PFN4 (profilin family member 4)
- PIH1D2 (PIH1 domain containing 2)
- NT5C1B (5'-nucleotidase, cytosolic IB)
- DCLK2 (doublecortin like kinase 2)
- CAMK2A (calcium/calmodulin dependent protein kinase II alpha)
- TMEM204 (transmembrane protein 204)
- PHOX2A (paired like homeobox 2A)
- SCARF1 (scavenger receptor class F member 1)
- NACAD (NAC alpha domain containing)
- PRSS53 (serine protease 53)
- AOC3 (amine oxidase copper containing 3)
- GOLGA8M (golgin A8 family member M)
- FBXO15 (F-box protein 15)
- C12orf57 (chromosome 12 open reading frame 57)
- ZC3H18 (zinc finger CCCH-type containing 18)
- LSM11 (LSM11, U7 small nuclear RNA associated)
- UNC5A (unc-5 netrin receptor A)
- DDIT3 (DNA damage inducible transcript 3)
- SMARCAL1 (SNF2 related chromatin remodeling annealing helicase 1)
- MCM5 (minichromosome maintenance complex component 5)
- SLC27A5 (solute carrier family 27 member 5)
- RERE (arginine-glutamic acid dipeptide repeats)
- ATAD1 (ATPase family AAA domain containing 1)
- GLS (glutaminase)
- GNB3 (G protein subunit beta 3)
- DNAI1 (dynein axonemal intermediate chain 1)
- MYZAP (myocardial zonula adherens protein)
- PCDHB16 (protocadherin beta 16)
- TRIP4 (thyroid hormone receptor interactor 4)
- TRA2A (transformer 2 alpha homolog)
- EXOSC2 (exosome component 2)
- FAM13A (family with sequence similarity 13 member A)
- MESD (mesoderm development LRP chaperone)
- NT5DC1 (5'-nucleotidase domain containing 1)
- PDZD8 (PDZ domain containing 8)
- H2AC7 (H2A clustered histone 7)
- USP6NL (USP6 N-terminal like)
- PRDX2 (peroxiredoxin 2)
- SLC25A48 (solute carrier family 25 member 48)
- HDAC11 (histone deacetylase 11)
- SCO2 (synthesis of cytochrome C oxidase 2)
- AFDN (afadin, adherens junction formation factor)
- ERGIC1 (endoplasmic reticulum-golgi intermediate compartment 1)
- TDRP (testis development related protein)
- ATP5PO (ATP synthase peripheral stalk subunit OSCP)
- HIPK2 (homeodomain interacting protein kinase 2)
- ANAPC13 (anaphase promoting complex subunit 13)
- RALGPS2 (Ral GEF with PH domain and SH3 binding motif 2)
- KIF11 (kinesin family member 11)
- SYT2 (synaptotagmin 2)
- NUP155 (nucleoporin 155)
- ODAD4 (outer dynein arm docking complex subunit 4)
- SLC9B1 (solute carrier family 9 member B1)
- MAP3K6 (mitogen-activated protein kinase kinase kinase 6)
- TGFBI (transforming growth factor beta induced)
- LRP1B (LDL receptor related protein 1B)
- TMEM200A (transmembrane protein 200A)
- PPFIBP1 (PPFIB scaffold protein 1)
- IPO7 (importin 7)
- NFRKB (nuclear factor related to kappaB binding protein)
- DUSP1 (dual specificity phosphatase 1)
- XRCC3 (X-ray repair cross complementing 3)
- OLFML2B (olfactomedin like 2B)
- ABCC4 (ATP binding cassette subfamily C member 4 (PEL blood group))
- TNFSF11 (TNF superfamily member 11)
- CAPN6 (calpain 6)
- CAPN7 (calpain 7)
- PIP4P2 (phosphatidylinositol-4,5-bisphosphate 4-phosphatase 2)
- SPATA13 (spermatogenesis associated 13)
- NELL2 (neural EGFL like 2)
- IQSEC1 (IQ motif and Sec7 domain ArfGEF 1)
- CCNYL1 (cyclin Y like 1)
- NEURL2 (neuralized E3 ubiquitin protein ligase 2)
- HFM1 (helicase for meiosis 1)
- RUBCN (rubicon autophagy regulator)
- HEATR5B (HEAT repeat containing 5B)
